Organism: Homo sapiens
Source: Enrichr library LINCS L1000 Chem Pert
Set type: genes differentially expressed after treatment with a drug or compound
Resource: https://clue.io/

Up-regulated or higher (40):
CLN3, AASS, PTK2B, EP300, RFX1, ANKRA2, BSPRY, CENPC, FOXC2, NPHS1, EML3, AFF1, ADH5, CETN1, AHCYL2, APOE, GYG2, F13B, ODR4, ANKRD12, TMEM258, COCH, APEH, HSPH1, ZC3H7B,
P4HA2, GADD45A, BEST2, ERLIN1, CCND2, COPZ2, MRPL12, BTN2A2, CEP97, BFSP2, ADAM17, C5, C6orf62, CD81, SMC1A

Down-regulated or lower (14):
ACSF2 AKT1 APRT ASPN ATP8B2 CDKN2D CEP72 COPB2 DYRK2 NRP1 PDE4DIP PPP1CA PREPL SMAD3

Gene set: CPC012 VCAP 6H-BRD-A41250203-10.0
